# 6Mer Seed Toxicity Micrornas GSE135453 1

Organism: Homo sapiens
Source: Enrichr library RNAseq Automatic GEO Signatures Human
Set type: genes differentially expressed between conditions of a GEO RNA-seq study

Up-regulated or higher (250):
GPR176, NEDD4, SCN8A, KLF5, DST, KLHL9, ANTXR1, SLC26A2, C3, ADAMTS1, MEGF9, LHFPL2, YPEL5, SEMA3C, TP53INP1, COL5A2, SH3BP4, IL18, VGLL4, SLC2A3, TMEM132B, OGFRL1, DCBLD2, NBPF19, SLC37A2,
CHD2, DUSP1, WSB1, GREM1, EPAS1, LAMC2, BNIP3L, COL4A4, GOPC, RBL2, DDX60L, NRBF2, C1RL, TRAM2, LIMA1, TXNIP, PHACTR2, NCOA3, CYRIB, AFAP1, FN1, AC013461.1, ICAM1, FAM167A, PAX8,
SLC16A6, THSD4, SEC22B, PCMTD1, KATNAL1, ARL1, FMN1, MAP7D3, STMN3, TOMM20, PPFIBP1, PDE4DIP, IL1B, INSYN2B, FSTL1, OPHN1, LGR4, DRAM1, PLCB4, F3, CLDN1, ATP9A, PRKCA, TANC2, PSG5,
STC2, FGF5, SATB1, RBMS3, FLRT2, DPYD, RIOK3, TBC1D2, ITGA3, UBE2H, SPON1, TP53INP2, LIMCH1, ATP8B1, SLC38A2, BDNF, OXTR, VMP1, TRIM22, MEF2A, GLRX, CLIC4, SRGN, DOCK9, CDC42EP3,
AKAP12, CBLB, IGFN1, PLCD3, COL1A1, PNRC1, CABLES1, SRGAP1, P3H2, TTC3, ESYT2, TUBA1A, CALU, JMY, RBPJ, CNN3, ARHGAP29, FAM114A1, ITM2B, CXCL8, NR2F2, NABP1, GARRE1, RND3, ITGB2,
RAPH1, TGFB2, MCFD2, ALS2CL, TNKS, PJA2, BBX, RALGPS2, CCDC80, SAMD12, NLRP10, LPP, NT5E, TIMP2, CPED1, DGKH, FMNL2, MET, MTSS1, AOX1, CREB5, MSRB3, LTBP2, ARRDC3, CALCOCO1,
AHNAK2, PCDHGA10, PHLDB2, PSG1, LACTB, RNF144B, CITED2, AKAP13, TENM2, SSH1, SEC14L1, CYTH3, WDR1, DLG1, C6orf120, MACIR, SPTLC2, PLS3, IGFBP3, MAN2A1, DKK3, EDN1, AHR, EMP1, LMO7,
BMPR2, CAPRIN2, GPRC5A, KDM5B, LRRK1, SORT1, HAPLN1, CHRDL1, GRAMD2B, GDA, H2AC6, MAP3K7CL, CFL2, L1CAM, TAGLN, LEPROT, NREP, DNAJB6, CFLAR, CDC42BPA, FHL1, LRP1, SGIP1, TXNRD1, FOXL1,
INPP4B, MAGED2, ZHX3, PTPN13, YIPF5, PDE1C, NEDD4L, BACH1, ITGA6, FBN1, KRTAP2-3, CYBRD1, MYOF, ERBIN, NEXN, PTPN14, DCDC2, NFIB, MT1E, SYNE1, PTPRB, GAS6, HMGA2, CCN2, UBE2W,
PBXIP1, WWTR1, ADGRG4, SERINC3, TSC22D2, LOX, CALD1, SERPINB2, DAB2, CAMK2D, PPP2R3A, DPY19L3, TNFRSF6B, RASSF8, FILIP1L, CABP7, ZNHIT6, HTR7P1, NEGR1, H3-3A, MXD4, KLHL24, RAI14, TENM4, STAT2

Down-regulated or lower (250):
ELOVL5, MELK, BMS1, UBE2C, BCL2L12, TAGLN2, ADAM15, LDHA, TPM3, PPM1G, TFPI2, MRTO4, IMPDH2, PLP2, RARS1, PABPC4, CDC6, NPM1, CNOT11, CSE1L, TYMS, RUVBL2, AURKA, TJP2, FEN1,
DNAJA2, PTGR1, TKT, FURIN, UBE2E1, RPUSD4, DPH2, GTF2H1, COL6A1, SETD3, NOP56, SCARB1, PRPSAP1, PLXNA1, NCS1, PCNA, UBE2S, RTN4, DUS3L, MCM2, SPHK1, FASTKD4, ADGRG1, TRIP13, DESI1,
MTFP1, ALDH18A1, MCM4, NCAPG, BIRC5, TUBB4B, SPAG5, SLC3A2, MORF4L1, ALDH3A2, FOSL1, ZDHHC6, NOP2, SLC7A5, LGMN, NCAPH, PGD, FASN, SERPINE1, TTK, YWHAH, ABCF1, POLE, SMC4, BUB1,
MCM7, TCF19, BZW2, TAP2, RRP12, SFXN1, CMSS1, H2AX, CNTNAP1, PRPF19, CEP85, SREBF2, KIF1C, DNMT1, VPS25, TPX2, MRPS2, CDK4, SHCBP1, RANGAP1, NCAPD2, NUP160, CCNB1, NDUFAF4, CDC20,
SCD, TUBB3, TROAP, SFN, CDK5RAP1, ELOVL1, NECAP1, TNC, SLC5A6, BHLHE40, CLUH, GEMIN5, MYBL2, ODC1, RECQL4, MRPL3, MYBBP1A, CLSPN, PHF5A, TRAP1, RAD54L, AP2S1, PPIF, AKR1C1, LPAR3,
NAE1, FAM171A1, MRPL20, FOXM1, NFE2L1, TOMM40, E2F1, CARD10, NMD3, TCOF1, NETO2, PPRC1, SLC29A1, SPP1, MCM10, KPNA3, PKMYT1, ZWINT, WDR75, GTF3C6, EFTUD2, SACK1D, TOMM34, HARS1, ORC1,
AURKB, POLR2L, DKC1, COL7A1, UNG, BOP1, FANCA, ASF1B, PHF19, TONSL, PSMB5, ISG20L2, LMNB1, ANKRD52, CCDC86, TMEM109, BRIX1, SLCO4A1, KIF18B, GALNT7, TACC3, KIFC1, NAA15, SREBF1, C19orf48P,
RRP9, DHX33, MRPL4, MKI67, CDCA5, ETV4, MCM3, TGFB1, SPARC, CDCA8, MCM5, SLC1A5, MRPL15, ATAD3B, HSPD1, LY6K, RRM2, TXN2, DDX54, H2AZ1, TK1, FKBP4, CD82, PA2G4, WDR43,
DYNLL2, RANBP1, CLSTN1, KIF2C, AMD1, CDK2, EPHB2, PTTG1, IPO4, LYPLA2, CDCA4, RACGAP1, RRM1, MCAM, YRDC, GPC1, PNP, ADAM19, CCND3, TBL3, NUP62, HNRNPAB, CKS1B, PLK1, GNL3,
NDC1, SSRP1, FANCG, SNRPB, MYC, EEF1D, PTX3, CMPK1, NQO1, AHCY, ICMT, CD320, ENTPD6, NECTIN1, ABCF2, MTHFD2, ANLN, PIEZO1, DNAJC9, SMPD4, CDC25A, TMEM97, LYAR, CCNF, GSTP1

Study: GSE135453
